Peretinoin_SW 1088
Homo sapiens, Harmonizome dataset Tahoe Therapeutics Tahoe 100M Perturbation Atlas

Peretinoin perturbation in SW 1088 cell line (Tahoe Therapeutics)

Set type: drug perturbation
Association: gene-drug perturbation associations by differential expression of gene following drug perturbation
Measurement: gene expression by RNA-seq

Increased expression (100):
- AKAP12 (A-kinase anchoring protein 12)
- MYH9 (myosin heavy chain 9)
- CDH13 (cadherin 13)
- MT2A (metallothionein 2A)
- SAMD4A (sterile alpha motif domain containing 4A)
- CXCL8 (C-X-C motif chemokine ligand 8)
- VEGFA (vascular endothelial growth factor A)
- HYCC1 (hyccin PI4KA lipid kinase complex subunit 1)
- SDC4 (syndecan 4)
- IL6 (interleukin 6)
- ELL2 (elongation factor for RNA polymerase II 2)
- STC1 (stanniocalcin 1)
- CALD1 (caldesmon 1)
- TNIP1 (TNFAIP3 interacting protein 1)
- SLC5A3 (solute carrier family 5 member 3)
- COL6A3 (collagen type VI alpha 3 chain)
- MSN (moesin)
- GOLGA4 (golgin A4)
- UGCG (UDP-glucose ceramide glucosyltransferase)
- SLC38A2 (solute carrier family 38 member 2)
- TMED9 (transmembrane p24 trafficking protein 9)
- SPTBN1 (spectrin beta, non-erythrocytic 1)
- SPARC (secreted protein acidic and cysteine rich)
- COL1A2 (collagen type I alpha 2 chain)
- NR3C1 (nuclear receptor subfamily 3 group C member 1)
- CREB5 (cAMP responsive element binding protein 5)
- INHBA (inhibin subunit beta A)
- CAVIN1 (caveolae associated protein 1)
- STARD13 (StAR related lipid transfer domain containing 13)
- PRRC2C (proline rich coiled-coil 2C)
- CCND1 (cyclin D1)
- CADM1 (cell adhesion molecule 1)
- GARS1 (glycyl-tRNA synthetase 1)
- SEMA5A (semaphorin 5A)
- SERPINE1 (serpin family E member 1)
- COL6A1 (collagen type VI alpha 1 chain)
- LRRFIP1 (LRR binding FLII interacting protein 1)
- UBE2E1 (ubiquitin conjugating enzyme E2 E1)
- ARHGAP26 (Rho GTPase activating protein 26)
- TANC2 (tetratricopeptide repeat, ankyrin repeat and coiled-coil containing 2)
- SHB (SH2 domain containing adaptor protein B)
- NAV2 (neuron navigator 2)
- ITGA2 (integrin subunit alpha 2)
- PSD3 (pleckstrin and Sec7 domain containing 3)
- COL6A2 (collagen type VI alpha 2 chain)
- USP53 (ubiquitin specific peptidase 53)
- SND1 (staphylococcal nuclease and tudor domain containing 1)
- HIPK2 (homeodomain interacting protein kinase 2)
- NDUFS4 (NADH:ubiquinone oxidoreductase subunit S4)
- PLAUR (plasminogen activator, urokinase receptor)
- APLP2 (amyloid beta precursor like protein 2)
- ZCCHC7 (zinc finger CCHC-type containing 7)
- FOXO3 (forkhead box O3)
- CSMD2 (CUB and Sushi multiple domains 2)
- CSNK1A1 (casein kinase 1 alpha 1)
- SRRM2 (serine/arginine repetitive matrix 2)
- TMSB10 (thymosin beta 10)
- SMTN (smoothelin)
- TRIO (trio Rho guanine nucleotide exchange factor)
- PJA2 (praja ring finger ubiquitin ligase 2)
- SLC25A37 (solute carrier family 25 member 37)
- NHSL1 (NHS like 1)
- ITSN2 (intersectin 2)
- KIRREL1 (kirre like nephrin family adhesion molecule 1)
- AFF1 (ALF transcription elongation factor 1)
- MYO10 (myosin X)
- HIVEP2 (HIVEP zinc finger 2)
- PLEC (plectin)
- SPOCK1 (SPARC (osteonectin), cwcv and kazal like domains proteoglycan 1)
- TFPI2 (tissue factor pathway inhibitor 2)
- WNK1 (WNK lysine deficient protein kinase 1)
- DCAF6 (DDB1 and CUL4 associated factor 6)
- ABL1 (ABL proto-oncogene 1, non-receptor tyrosine kinase)
- PTPRN2 (protein tyrosine phosphatase receptor type N2)
- ANKRD17 (ankyrin repeat domain 17)
- SMARCA5 (SNF2 related chromatin remodeling ATPase 5)
- ANLN (anillin, actin binding protein)
- PALM2AKAP2 (PALM2 and AKAP2 fusion)
- UTY (ubiquitously transcribed tetratricopeptide repeat containing, Y-linked)
- EIF4G2 (eukaryotic translation initiation factor 4 gamma 2)
- AKAP13 (A-kinase anchoring protein 13)
- ARID4B (AT-rich interaction domain 4B)
- ENTPD7 (ectonucleoside triphosphate diphosphohydrolase 7)
- SF3A1 (splicing factor 3a subunit 1)
- SYNJ2 (synaptojanin 2)
- NKTR (natural killer cell triggering receptor)
- MAP7D1 (MAP7 domain containing 1)
- ROS1 (ROS proto-oncogene 1, receptor tyrosine kinase)
- ABL2 (ABL proto-oncogene 2, non-receptor tyrosine kinase)
- POU2F2 (POU class 2 homeobox 2)
- ARHGAP5 (Rho GTPase activating protein 5)
- CDK6 (cyclin dependent kinase 6)
- ITCH (itchy E3 ubiquitin protein ligase)
- CAPZB (capping actin protein of muscle Z-line subunit beta)
- HSP90AB1 (heat shock protein 90 alpha family class B member 1)
- EXT1 (exostosin glycosyltransferase 1)
- TOMM7 (translocase of outer mitochondrial membrane 7)
- GPC6 (glypican 6)
- AP3B1 (adaptor related protein complex 3 subunit beta 1)
- KDM7A (lysine demethylase 7A)

Decreased expression (100):
- IGFBP3 (insulin like growth factor binding protein 3)
- GAPDH (glyceraldehyde-3-phosphate dehydrogenase)
- FN1 (fibronectin 1)
- HSP90B1 (heat shock protein 90 beta family member 1)
- FTH1 (ferritin heavy chain 1)
- LOX (lysyl oxidase)
- HSPA5 (heat shock protein family A (Hsp70) member 5)
- VIM (vimentin)
- PDIA6 (protein disulfide isomerase family A member 6)
- COL1A1 (collagen type I alpha 1 chain)
- FTL (ferritin light chain)
- HIP1 (huntingtin interacting protein 1)
- MAP1B (microtubule associated protein 1B)
- CANX (calnexin)
- SERPINE2 (serpin family E member 2)
- ZNF395 (zinc finger protein 395)
- ERO1A (endoplasmic reticulum oxidoreductase 1 alpha)
- FAM13A (family with sequence similarity 13 member A)
- TOP2A (DNA topoisomerase II alpha)
- ITGA3 (integrin subunit alpha 3)
- ANXA2 (annexin A2)
- ARRDC3 (arrestin domain containing 3)
- KCNMA1 (potassium calcium-activated channel subfamily M alpha 1)
- TIMP3 (TIMP metallopeptidase inhibitor 3)
- ITGA5 (integrin subunit alpha 5)
- NDRG1 (N-myc downstream regulated 1)
- SSBP2 (single stranded DNA binding protein 2)
- PRKCA (protein kinase C alpha)
- LGALS1 (galectin 1)
- MED13L (mediator complex subunit 13L)
- ERRFI1 (ERBB receptor feedback inhibitor 1)
- P4HB (prolyl 4-hydroxylase subunit beta)
- RBM39 (RNA binding motif protein 39)
- CCNL1 (cyclin L1)
- NAV1 (neuron navigator 1)
- COG5 (component of oligomeric golgi complex 5)
- TMEM123 (transmembrane protein 123)
- ANKHD1 (ankyrin repeat and KH domain containing 1)
- PPDPF (pancreatic progenitor cell differentiation and proliferation factor)
- LOC112694756 (uncharaterized LOC112694756)
- SLC4A7 (solute carrier family 4 member 7)
- RNF145 (ring finger protein 145)
- CAPZA2 (capping actin protein of muscle Z-line subunit alpha 2)
- TNS3 (tensin 3)
- CCNI (cyclin I)
- AKAP9 (A-kinase anchoring protein 9)
- TMEM165 (transmembrane protein 165)
- POTEF (POTE ankyrin domain family member F)
- ITM2B (integral membrane protein 2B)
- ERC2 (ELKS/RAB6-interacting/CAST family member 2)
- HELZ (helicase with zinc finger)
- RAB10 (RAB10, member RAS oncogene family)
- LMAN1 (lectin, mannose binding 1)
- MYOF (myoferlin)
- DNAH11 (dynein axonemal heavy chain 11)
- CLTC (clathrin heavy chain)
- GSE1 (Gse1 coiled-coil protein)
- PRELID2 (PRELI domain containing 2)
- SKIC3 (SKI3 subunit of superkiller complex)
- EPAS1 (endothelial PAS domain protein 1)
- LGALS3 (galectin 3)
- AHNAK (AHNAK nucleoprotein)
- DPYD (dihydropyrimidine dehydrogenase)
- EGFR (epidermal growth factor receptor)
- HNRNPC (heterogeneous nuclear ribonucleoprotein C)
- BHLHE40 (basic helix-loop-helix family member e40)
- RPL5 (ribosomal protein L5)
- MARCHF7 (membrane associated ring-CH-type finger 7)
- PTPN14 (protein tyrosine phosphatase non-receptor type 14)
- RBMS3 (RNA binding motif single stranded interacting protein 3)
- MORF4L2 (mortality factor 4 like 2)
- ARHGAP24 (Rho GTPase activating protein 24)
- WASHC4 (WASH complex subunit 4)
- SF3B1 (splicing factor 3b subunit 1)
- P4HA2 (prolyl 4-hydroxylase subunit alpha 2)
- VDAC1 (voltage dependent anion channel 1)
- SEC31A (SEC31 homolog A, COPII component)
- PTN (pleiotrophin)
- ANKRD37 (ankyrin repeat domain 37)
- MARCKS (myristoylated alanine rich protein kinase C substrate)
- CCDC88A (coiled-coil and HOOK domain protein 88A)
- NRXN3 (neurexin 3)
- MYO9A (myosin IXA)
- CFDP1 (chromatin remodeling protein CFDP1)
- TPM4 (tropomyosin 4)
- QKI (QKI, KH domain containing RNA binding)
- SCARB2 (scavenger receptor class B member 2)
- COL11A1 (collagen type XI alpha 1 chain)
- SETD5 (SET domain containing 5)
- ZNF292 (zinc finger protein 292)
- LAMC1 (laminin subunit gamma 1)
- ZSWIM6 (zinc finger SWIM-type containing 6)
- LOXL2 (lysyl oxidase like 2)
- DYNC2I1 (dynein 2 intermediate chain 1)
- ZC3HAV1 (zinc finger CCCH-type containing, antiviral 1)
- CHD9 (chromodomain helicase DNA binding protein 9)
- STAU1 (staufen double-stranded RNA binding protein 1)
- NAMPT (nicotinamide phosphoribosyltransferase)
- THBS1 (thrombospondin 1)
- CRLS1 (cardiolipin synthase 1)
